# BRD-A74152721

Organism: Homo sapiens
Source: Harmonizome dataset LINCS L1000 CMAP Chemical Perturbation Consensus Signatures
Set type: small molecule perturbation
Association: gene-small molecule associations by differential expression of gene following small molecule perturbation
Measurement: gene expression by L1000 assay

Increased expression (198):
SERTAD3, SLC16A6, UGP2, COPS8, NPM3, H2AC13, ID1, H2AC14, NUDT18, TMEM127, PLA2G10, ARF5, PPP4C, DCTPP1, AMDHD2, CCDC92, TBX1, STK16, CRIP1, STK24, MXD4, FBXO40, SCCPDH, NAALADL1, ID3,
ELOVL2, NT5C, SKIC8, RTEL1, CACNA1G, RAB5IF, LMX1B, ASMTL-AS1, ABCA11P, SERPINB5, DLX6, EFNB3, TIMM8B, BICDL1, CRIP2, MLANA, AKR1C3, ARHGDIG, BATF, CCDC85C, PEX16, CHMP6, LYPD3, PPP4R4, AKR1C1,
EMP1, PSCA, TRAPPC2L, MSX1, OXLD1, RNFT2, CXCR5, SERHL2, UBIAD1, MIA, FRZB, CIB1, SCAND2P, S100A4, MZT2A, NSMF, DCLRE1C, GCNT3, BARX2, HDAC4, TRAK1, ELOVL1, AP4M1, GLRX3, SLC2A11,
ERH, IGFLR1, DHRS2, ORMDL2, PIGH, DDT, DGUOK, ARL14, CRLF1, CYB561D2, SIX1, SYNPO2L, PPP4R3B, MRPL19, PCDHGB4, NFU1, LEF1, OR1A1, PROCR, FMOD, PIERCE1, SEC61A2, SGPP1, IL2RA, SFMBT1,
MKRN3, PJA1, MAPK4, RANBP1, SCUBE2, PRMT1, SYTL2, CPS1, PDCD6, SERPINI2, HTR2B, KLF5, NUBP1, XYLB, NDUFAB1, MSMB, MB, CLUL1, PDAP1, IRX4, SGCA, CCNJ, SPINK5, HIGD1A, PXMP2,
CIAO1, SLC41A3, MRPL23, DDA1, COX5B, ITPA, PYGO1, WIF1, MUC5AC, GBX2, MEOX1, H3-3B, MRPL34, OSGEPL1, FBXO2, BAG1, AKR1C2, TSPAN1, TRHR, L3MBTL1, TIMM10, PNO1, LCN1, IFNB1, YAF2,
DIO2, ZNF771, NOS3, GATB, GDE1, PSMD8, PHYH, TXNL4A, FSCN2, ASAP2, GPR68, RHOC, PPP3CA, DUX4L8, NUDT9, ARL3, NFKBIE, GFER, MYCNOS, IFT52, GEMIN7, RGS10, ATP6V0B, ETFA, TLK1,
SPHK1, EFNA4, SPAG8, MARK2, SCN5A, H3C1, HRK, CHRNA5, FCRL2, MPV17, SNRPB, GPS1, SLC35H1, VILL, CAMK1D, ANKLE2, MRPS7, HNF1B, PRR34, ABR, SLURP1, METTL5, CHRNA9

Decreased expression (176):
SATB1, USP32P2, CETP, ALDH9A1, FBXO28, PTPN4, GLG1, RGN, EHHADH, SRSF11, C2, MYO9A, UBE2J1, SLCO1B3, BTN3A1, ANKRD13C-DT, PRDM14, ZBTB38, TCP11, CERK, PGM3, RAD17, PTK2B, RNASE3, CSF2,
RBPJ, CXCL1, SELPLG, SYN3, TMCC2, TEX2, GIMAP5, MLLT3, KIF2C, MAN1A2, PRAMEF10, PLAAT1, EBI3, FBXO34, AUTS2, CYP4B1, TBC1D4, GSPT2, CALCOCO1, FSCN3, ADD2, MAP3K4, NLGN4X, INPP5B, P2RY13,
SENP5, CHST4, STS, EIF3L, POU5F1B, DCP2, LDLRAP1, LTN1, MINK1, NAV3, C1QTNF1, KHDRBS3, CSDE1, EFCAB14, MTREX, TRIM24, IPCEF1, KIF21B, SOS2, TRIM58, ECHDC2, BTN3A3, TRHDE, CHI3L1, PLCB4,
ADGRL2, AMT, CYP3A7, SLC12A2, DPEP1, ASIC3, USP48, ERBB3, ARHGAP45, TPCN1, CLDN1, PAPOLA, POU5F1P3, ZNF318, HK3, L1TD1, SF3A1, ATP13A3, RBM4B, FBXW11, HSD17B4, APP, SLC30A5, DENND2D, CDYL,
CYP4A11, DDAH1, PLEK, S100PBP, WDR26, PDGFRA, AMMECR1, RPS24, FOLR3, ITGA4, FAM20B, TSPAN12, RAF1, IL18R1, NMNAT2, INTS8, STAP2, DHX29, BCHE, SACM1L, BTN3A2, LRRC8B, RAD21, ARHGAP33, SH3YL1,
USP33, TTTY15, KCNMB2, VCL, MAPK1IP1L, PPP2R5E, SUMO1, PINLYP, CXCL6, RHCE, GPBP1L1, ZNF574, DBT, USP1, NANOG, CYP39A1, MTMR3, NEK2, ADH6, ALDH7A1, SELENBP1, UBA5, GLYAT, STK38, SERPINB7,
BCL2L14, WAS, SYNE1, PRRC1, TERF2IP, COPS3, PARP1, CDC42EP3, TENT4A, EPB42, NUP153, ZNF24, OTUD4, KLK11, LCP2, CEACAM21, KANK1, ASCL3, PRPSAP2, GOLPH3L, ADAR, DPYSL3, ADAM30, GBP1, USP10,
DENND3
